Organism: Homo sapiens
Source: Enrichr library LINCS L1000 Chem Pert
Set type: genes differentially expressed after treatment with a drug or compound
Resource: https://clue.io/

Up-regulated or higher (38):
- EDNRB (endothelin receptor type B)
- CYP1B1 (cytochrome P450 family 1 subfamily B member 1)
- H1-2 (H1.2 linker histone, cluster member)
- MAGEA6 (MAGE family member A6)
- XIST (X inactive specific transcript)
- MAGEA3 (MAGE family member A3)
- FABP4 (fatty acid binding protein 4)
- TSPYL5 (TSPY like 5)
- IGFBP2 (insulin like growth factor binding protein 2)
- PRAME (PRAME nuclear receptor transcriptional regulator)
- FTH1 (ferritin heavy chain 1)
- AQP3 (aquaporin 3 (Gill blood group))
- AQP9 (aquaporin 9)
- TMT1A (thiol methyltransferase 1A)
- KLK11 (kallikrein related peptidase 11)
- FOLR1 (folate receptor alpha)
- CD59 (CD59 molecule (CD59 blood group))
- VAV3 (vav guanine nucleotide exchange factor 3)
- PIR (pirin)
- TLE1 (TLE family member 1, transcriptional corepressor)
- GNG11 (G protein subunit gamma 11)
- PPARG (peroxisome proliferator activated receptor gamma)
- DAPK1 (death associated protein kinase 1)
- TSC22D3 (TSC22 domain family member 3)
- IRS2 (insulin receptor substrate 2)
- CCR7 (C-C motif chemokine receptor 7)
- DMXL2 (Dmx like 2)
- NPY1R (neuropeptide Y receptor Y1)
- NAT1 (N-acetyltransferase 1)
- FZD7 (frizzled class receptor 7)
- SLC1A1 (solute carrier family 1 member 1)
- NR2F2 (nuclear receptor subfamily 2 group F member 2)
- TSPAN8 (tetraspanin 8)
- CLEC7A (C-type lectin domain containing 7A)
- CD36 (CD36 molecule (CD36 blood group))
- VTCN1 (V-set domain containing T cell activation inhibitor 1)
- DMD (dystrophin)
- MTSS1 (MTSS I-BAR domain containing 1)

Down-regulated or lower (59):
- PHLDA2 (pleckstrin homology like domain family A member 2)
- CKLF (chemokine like factor)
- COL15A1 (collagen type XV alpha 1 chain)
- FOSL1 (FOS like 1, AP-1 transcription factor subunit)
- H1-0 (H1.0 linker histone)
- RPS4Y1 (ribosomal protein S4 Y-linked 1)
- SERPINB1 (serpin family B member 1)
- MT1F (metallothionein 1F)
- CSNK1E (casein kinase 1 epsilon)
- EGFR (epidermal growth factor receptor)
- H4C3 (H4 clustered histone 3)
- TF (transferrin)
- IFITM3 (interferon induced transmembrane protein 3)
- HBEGF (heparin binding EGF like growth factor)
- WSB1 (WD repeat and SOCS box containing 1)
- EIF1AY (eukaryotic translation initiation factor 1A Y-linked)
- AMOTL2 (angiomotin like 2)
- ABL1 (ABL proto-oncogene 1, non-receptor tyrosine kinase)
- MT1X (metallothionein 1X)
- DUSP6 (dual specificity phosphatase 6)
- SOX9 (SRY-box transcription factor 9)
- PLAU (plasminogen activator, urokinase)
- TNFRSF12A (TNF receptor superfamily member 12A)
- UGCG (UDP-glucose ceramide glucosyltransferase)
- IER2 (immediate early response 2)
- DUSP4 (dual specificity phosphatase 4)
- PLVAP (plasmalemma vesicle associated protein)
- PHLDA1 (pleckstrin homology like domain family A member 1)
- DDX3Y (DEAD-box helicase 3 Y-linked)
- KDM5D (lysine demethylase 5D)
- CCN2 (cellular communication network factor 2)
- ACTN1 (actinin alpha 1)
- SYNJ2 (synaptojanin 2)
- LDLR (low density lipoprotein receptor)
- MT1E (metallothionein 1E)
- NT5E (5'-nucleotidase ecto)
- HES1 (hes family bHLH transcription factor 1)
- CCN1 (cellular communication network factor 1)
- SATB2 (SATB homeobox 2)
- VEGFA (vascular endothelial growth factor A)
- SPRY4 (sprouty RTK signaling antagonist 4)
- NET1 (neuroepithelial cell transforming 1)
- MYC (MYC proto-oncogene, bHLH transcription factor)
- SPRY1 (sprouty RTK signaling antagonist 1)
- MEF2C (myocyte enhancer factor 2C)
- ARHGEF2 (Rho/Rac guanine nucleotide exchange factor 2)
- MYO6 (myosin VI)
- LAMC2 (laminin subunit gamma 2)
- TRIB3 (tribbles pseudokinase 3)
- EGR1 (early growth response 1)
- IER3 (immediate early response 3)
- LIF (LIF interleukin 6 family cytokine)
- MT1G (metallothionein 1G)
- STX1A (syntaxin 1A)
- MAFF (MAF bZIP transcription factor F)
- MMP9 (matrix metallopeptidase 9)
- HMGA2 (high mobility group AT-hook 2)
- CCND1 (cyclin D1)
- TPBG (trophoblast glycoprotein)

Gene set: LJP006 MCF10A 3H-PD-0325901-1.11
